# JAK1 knockdown 96h A375

Organism: Homo sapiens
Source: Enrichr library L1000 Kinase and GPCR Perturbations
Set type: genes differentially expressed after knockdown, knockout, mutation or overexpression of the named gene
Resource: https://clue.io/

Up-regulated or higher (300):
AANAT, ADAM10, ADAMTS12, ADAMTS13, ADGRB1, ADRA1D, ADRB2, ADTRP, AGBL3, AKAP11, ANGPTL3, ANXA2P1, AOC4P, AP3S2, APC, APC2, ARHGEF15, ATP6V1C1, AXIN1, BFSP2, BIRC2, BMP10, BTBD2, BTRC, C1QTNF1,
CACNA1G, CADM3, CADM4, CAMK2B, CASS4, CBX6, CCDC106, CCDC92, CCND2, CCNG2, CCT8L2, CD1B, CD6, CDC40, CDK5R1, CEBPD, CFHR4, CHRNA2, CHRNA6, CHRNB4, CKMT2, CLEC16A, CLEC4A, CLPTM1, COBL,
COQ8B, CRYGC, CTAGE11P, CYP11B1, CYP46A1, CYP4A22, CYRIA, CYTH2, DAPP1, DCLRE1C, DIPK2B, DKFZP434A062, DNAI4, DRC9, DRD3, DUSP22, DYM, EAPP, EDN2, EDN3, EFNA2, EFR3B, ELOA2, ERCC4, ERICH1,
EXOC7, FAM215A, FARP1, FCGR1A, FGF22, FGF5, FGFR4, FLJ11292, FLJ42627, FOXD3, FOXK2, FOXO4, FOXP3, FRAS1, FRMD1, FRMPD4, FSHR, FTO, FZR1, GCC1, GDF10, GFOD1, GIPR, GJA8, GNB3,
GOLGA6A, GPER1, GPLD1, GPR162, GPR176, GRIA4, GRK1, GRM5, GUCA2B, H2AC4, H2AC6, H2BC13, H4C7, HTR1A, IBA57, IDUA, IFNA1, IFNA8, IFT27, IFT74, IL1RAPL2, IL2RA, IRF3, ITGAV, KANSL1L,
KCNA1, KCND1, KCNH1, KCNH4, KCNJ10, KCNJ5, KCNK13, KCNQ3, KCTD17, KCTD20, KLF3, KLHL24, KLHL27, KLHL35, KLHL4, KLK15, KRT75, KXD1, LBX1, LDB3, LDHC, LIG4, LINC03124, LOC100131825, LOC100505960,
LOC100507424, LOC157562, LOC1720, LPAL2, LRIG2, LRIT1, LTA4H, LUZP4, MANBA, MAP3K13, MARCHF1, MARK3, MARK4, MCCC2, MCF2L2, MED25, MED9, MICAL3, MOGAT2, MON2, MTARC1, MTMR7, MTNR1A, MYBPC3, MYLK,
MYO7B, N4BP2L2-IT2, NEU2, NEUROG2, NOX3, NPEPL1, NSUN3, NSUN5P2, NUDT3, NXPH4, OCLM, OGA, OPA3, OPN1SW, OR3A1, OR7E87P, P2RY4, PACS1, PAPPA2, PAX3, PBOV1, PCDH11Y, PCDHGA11, PCDHGA3, PCDHGC3,
PEX5L, PFKL, PHF3, PICK1, PILRB, PLCB2, PLCB3, POLR1HASP, POU4F2, PPIAL4A, PPIEL, PPP1R10, PPP4R3A, PRKACG, QTMAN, RAB2A, RARA, RARS2, RBMXL2, RGS11, RGS14, RHOH, RIOK3, RLBP1, RMND1,
RNF24, RPGR, RPL36, RPS2P45, RPS6KA5, RRAS, SARDH, SCN8A, SENP5, SH3TC1, SHC3, SHMT1, SHOX, SIPA1L3, SLC17A5, SLC18A3, SLC22A13, SLC25A42, SLC6A7, SMARCA2, SNX1, SNX19, SNX29P2, SPIN2A, SSTR3,
ST3GAL5, ST7L, ST8SIA2, STAM2, SUGP2, SYK, TANC2, TBX1, TBX2, TBX4, TCFL5, TEF, TENT5A, TEX13A, TFIP11, THRB, TMEM143, TMEM156, TOP6BL, TP73, TPSD1, TRIP11, TRPC2, TSPY1, TTC22,
TTLL3, TTLL5, UBR7, USP20, VGF, VPS53, WDR73, WNT1, XCR1, XPNPEP1, XYLB, YY1, ZBED4, ZBTB32, ZBTB6, ZNF132, ZNF250, ZNF407, ZNF440, ZNF510, ZNF518A, ZNF623, ZNF79, ZSCAN31, ZXDB

Down-regulated or lower (300):
EPB41L1, RPN2, LANCL1, YES1, CACNA2D1, ENOPH1, MAPRE3, RPL30, SUPV3L1, CDT1, CCNA2, FKBP3, TBC1D22B, SLC16A5, RPL13P5, BORCS8, GIPC2, RCC1L, CIAO2B, RAP1GDS1, SHANK2, RPL19, CEBPZ, DDB2, SLC36A1,
RTEL1, NPTX2, PLIN2, SOAT2, PCSK7, OMP, RPL27, NAT1, RPS18, INCENP, PPP2CA, TMEM106C, MEF2D, WDR7, LMBR1L, SAR1A, PIGQ, KCNQ4, PKP4, VAMP5, RORA, GJB3, OR10C1, MAFK, E2F1,
RHO, DPAGT1, HAX1, SUMO1, RAB14, PCSK2, GRIK4, LCP1, TOE1, ILKAP, LAP3, L1CAM, SYNC, RPL41, TELO2, TGFB1, ZIC4, NDC1, TMEM97, PANK4, RPS25, SDHB, HEATR3, CYTH1, GRWD1,
SLC25A36, NOP56, FKBP15, NUDT2, TIMELESS, OBP2A, PSMD8, RPL23A, CENPS, CAMKV, CD3G, SNAP91, NGDN, KCNK5, TMEM50A, FAM3A, HAPLN1, PCNA, COMMD4, DNMT1, STOM, BLVRA, CSF1, PPIA, TRAK2,
GLI3, NHLH2, FKBP10, MRPL42, NAA80, RPA2, COG2, PGRMC1, RBL1, ARFIP2, SPR, NPY6RP, ANP32CP, WDR3, GNAS, LILRP2, RPL7A, EEF1A1, WDR76, ZNF384, GABPB1, TIMP1, ITGB5, TSNAX, CBLC,
TXLNGY, ATP5MG, MIEF1, ZBTB25, NDUFA9, GCFC2, RPS4X, NDUFB6, PHB2, TRIB3, SS18L2, SLC25A20, SLC1A7, BRD7P3, PIK3R4, MYH2, ASF1B, GLT8D1, ROS1, SDR39U1, PNLIPRP1, ICMT, KATNB1, USP27X, TMEM109,
RAPGEF2, PPP4R2, QRICH1, COXFA4, IAPP, IQCC, SMS, TAPT1, EXOSC2, PNLIP, USPL1, PTTG3P, SCML2, ADD2, DRG1, CPS1-IT1, KLKB1, KCTD15, TEDAR, LOC100129250, SMPDL3A, DPP4, TOM1, ATF6B, DDRGK1,
KIR3DL1, TUBA1B, NCKIPSD, FCN2, KCNC4, NBEAL2, JAK1, PPP1R8, RRH, MST1L, CRYGB, SMARCC1, RPL32, C12orf43, CDKL5, RPS15A, AQP6, NSD2, TMEM8B, SLC35B1, STX17, PIN1P1, ANO2, HADHA, AGBL5,
DNAJC9, UNC5C, METTL1, RPL9, HEMK1, OR7E47P, GNG11, CELA2A, PPP5C, MRM1, MCM3AP, ZKSCAN5, MED28, TOPBP1, METTL13, SVEP1, CSTF2, PSMA4, MRPL33, PLEKHA5, ANKRD27, EDEM1, HMOX2, RPS3A, RPS10,
ATG9A, SLC6A20, ARPC5L, RPS6, FBXW7, EML3, TRMT5, U2SURP, ALG8, PPP1R12A, SNHG20, ZNF646, SCNN1D, RAD54B, LAD1, RECQL4, DNM1L, UBL4A, KRT37, RPLP0, LGALS14, VTI1B, PTPRA, MBNL1, NMRK2,
RPS13, CDC25A, PMPCA, AHR, ERCC6L, RALGAPB, S100A13, HSD17B11, FOXA1, RPL22, MKRN3, RRAGA, NUBP2, ACE, SNAPC5, SLC9A5, FA2H, KRT84, RUNX2, YIF1B, FLT4, ZNF532, DDX1, RPS27, UQCC1,
XBP1, EXT1, E2F8, TMPO, CASP2, EXOSC7, HS3ST3B1, TAL1, UGP2, SLC6A6, DSCC1, RPS24, COX10, FOXE3, NDUFAB1, DERL2, CTRC, INS, ARL5A, DHX35, HGFAC, GLP1R, DAZAP1, PCDHA9, KIF1C
